# Meloxicam_A-427

Organism: Homo sapiens
Source: Harmonizome dataset Tahoe Therapeutics Tahoe 100M Perturbation Atlas
Set type: drug perturbation
Association: gene-drug perturbation associations by differential expression of gene following drug perturbation
Measurement: gene expression by RNA-seq

Meloxicam perturbation in A-427 cell line (Tahoe Therapeutics)

Increased expression (100):
HSP90AB1, SLC2A3, AREG, HNRNPA2B1, BIRC3, HSP90B1, GJA1, ERRFI1, TMEM41B, TXNRD1, CPOX, ATP11A, DCBLD2, ALDH1A1, TAF15, HNRNPU, HLTF, CCNL1, STARD4, EGLN1, EDN1, HNRNPH1, DDX5, EIF4A2, GABARAPL1,
SERPINB2, VMP1, HNRNPA1, ARRDC3, PCBP2, PLEC, TPM3, PDE4B, CHD1, RPL3, KIF5B, CCDC200, PDK4, SFPQ, CDK17, ANXA1, EZR, RRM2, ROBO2, CXADR, CLDND1, ARL5B, ZBED2, TM9SF3, EXOC6B,
PDE4D, BCAS3, NR4A2, LMO7, TFG, TRA2A, WWOX, HNRNPH3, YES1, PJA2, ALCAM, SKAP2, WRN, AP2M1, FBXL17, NARS1, CEP192, CALR, PDIA6, HIVEP2, MSH6, SMCHD1, NDUFV2, CUBN, SFTPA2,
DLGAP1, SERINC1, STAT1, OGA, MAP4K4, TJP1, CSNK1G3, NBEA, LGALS12, PTP4A2, HNRNPA3, NSUN6, LAMP2, ITGA6, HLA-A, CCND1, CLPTM1L, CELF2, EEF2, CD164, TGIF1, IGF2BP3, SSRP1, STYK1, TRIM41

Decreased expression (100):
- GAPDH (glyceraldehyde-3-phosphate dehydrogenase)
- TMSB10 (thymosin beta 10)
- ACTG1 (actin gamma 1)
- TAS2R14 (taste 2 receptor member 14)
- RAB7A (RAB7A, member RAS oncogene family)
- RPS8 (ribosomal protein S8)
- SCD (stearoyl-CoA desaturase)
- FTL (ferritin light chain)
- PTMA (prothymosin alpha)
- TPI1 (triosephosphate isomerase 1)
- VIM (vimentin)
- SEMA3C (semaphorin 3C)
- ERO1A (endoplasmic reticulum oxidoreductase 1 alpha)
- RASAL2 (RAS protein activator like 2)
- RPL19 (ribosomal protein L19)
- HSP90AA1 (heat shock protein 90 alpha family class A member 1)
- RPS6 (ribosomal protein S6)
- LRRTM4 (leucine rich repeat transmembrane neuronal 4)
- HMGA1 (high mobility group AT-hook 1)
- RPL12 (ribosomal protein L12)
- HMGA2 (high mobility group AT-hook 2)
- RPL35A (ribosomal protein L35a)
- EHBP1 (EH domain binding protein 1)
- MYL12B (myosin light chain 12B)
- ANKRD12 (ankyrin repeat domain 12)
- BABAM2 (BRISC and BRCA1 A complex member 2)
- BCHE (butyrylcholinesterase)
- CNRIP1 (cannabinoid receptor interacting protein 1)
- RPL37A (ribosomal protein L37a)
- RPL23 (ribosomal protein L23)
- KRR1 (KRR1 small subunit processome component)
- S100A10 (S100 calcium binding protein A10)
- LRPPRC (leucine rich pentatricopeptide repeat containing)
- MKI67 (marker of proliferation Ki-67)
- RPLP1 (ribosomal protein lateral stalk subunit P1)
- SMURF2 (SMAD specific E3 ubiquitin protein ligase 2)
- RPL34 (ribosomal protein L34)
- VDAC1 (voltage dependent anion channel 1)
- HSPB1 (heat shock protein family B (small) member 1)
- RPS3 (ribosomal protein S3)
- RPL11 (ribosomal protein L11)
- SEMA3A (semaphorin 3A)
- PFN1 (profilin 1)
- SMC4 (structural maintenance of chromosomes 4)
- RPS29 (ribosomal protein S29)
- FNIP1 (folliculin interacting protein 1)
- PABPC1 (poly(A) binding protein cytoplasmic 1)
- SYT1 (synaptotagmin 1)
- RPLP2 (ribosomal protein lateral stalk subunit P2)
- H1-0 (H1.0 linker histone)
- P3H2 (prolyl 3-hydroxylase 2)
- RPS12 (ribosomal protein S12)
- RPS16 (ribosomal protein S16)
- EGR1 (early growth response 1)
- ANKRD28 (ankyrin repeat domain 28)
- NAP1L1 (nucleosome assembly protein 1 like 1)
- SRGAP1 (SLIT-ROBO Rho GTPase activating protein 1)
- ERBB4 (erb-b2 receptor tyrosine kinase 4)
- RPL36 (ribosomal protein L36)
- RPL38 (ribosomal protein L38)
- TUBA1B (tubulin alpha 1b)
- TFPI (tissue factor pathway inhibitor)
- ZNF804A (zinc finger protein 804A)
- RPS14 (ribosomal protein S14)
- RPS25 (ribosomal protein S25)
- CLDN1 (claudin 1)
- RPS23 (ribosomal protein S23)
- PCDH7 (protocadherin 7)
- HMGB1 (high mobility group box 1)
- RPL8 (ribosomal protein L8)
- KCNQ5 (potassium voltage-gated channel subfamily Q member 5)
- RPL26 (ribosomal protein L26)
- YBX3 (Y-box binding protein 3)
- SETD5 (SET domain containing 5)
- DLC1 (DLC1 Rho GTPase activating protein)
- HERC4 (HECT and RLD domain containing E3 ubiquitin protein ligase 4)
- ERC1 (ELKS/RAB6-interacting/CAST family member 1)
- MAP1LC3B (microtubule associated protein 1 light chain 3 beta)
- DPYD (dihydropyrimidine dehydrogenase)
- UBE2E2 (ubiquitin conjugating enzyme E2 E2)
- IMMP2L (inner mitochondrial membrane peptidase subunit 2)
- AFF4 (ALF transcription elongation factor 4)
- RPS27A (ribosomal protein S27a)
- RPL28 (ribosomal protein L28)
- S100A6 (S100 calcium binding protein A6)
- ASH1L (ASH1 like histone lysine methyltransferase)
- AP3B1 (adaptor related protein complex 3 subunit beta 1)
- RPL37 (ribosomal protein L37)
- NR5A2 (nuclear receptor subfamily 5 group A member 2)
- DST (dystonin)
- CSNK1A1 (casein kinase 1 alpha 1)
- RPL31 (ribosomal protein L31)
- NAV3 (neuron navigator 3)
- FAM162A (family with sequence similarity 162 member A)
- LDHB (lactate dehydrogenase B)
- MAP4 (microtubule associated protein 4)
- RPS17 (ribosomal protein S17)
- RPS13 (ribosomal protein S13)
- RPL27 (ribosomal protein L27)
- GNB1 (G protein subunit beta 1)
